Set: CRCGN016_MCF10A.WT.HP_24H:F05
Species: Homo sapiens
Database: Harmonizome dataset Carcinogenome Chemical Perturbation Carcinogenicity Signatures
Description: triclosan 33.66 um perturbation at 24 h in MCF10A.WT.HP (Carcinogenome)
Set type: small molecule perturbation
Association: gene-small molecule perturbation associations by differential expression of gene following small molecule perturbation
Measurement: gene expression by L1000 assay

Increased expression (1000):
CTSL DDX10 CXCL2 GLRX UBE2L6 ISG15 WIF1 MX1 GFPT1 IRF9 NUCB2 PTGS2 TXNRD1 MTHFD2 OAS2 HMOX1 CCNA1 IFI27 HERPUD1 STAT1 HERC6 IFI35 SQSTM1 IFI6 DYRK3
CXCL3 ISG20 IRF7 IFIT1 ARHGEF2 DNAJB2 CHAC1 RSAD2 PLSCR1 PSMB8 IFIT3 ABHD4 HYOU1 PSMB9 PMAIP1 SLC1A4 SLC7A11 WIPI1 GTPBP2 UGDH CHIC2 FYN IFI44L WARS1 PRSS23
UBQLN2 P4HA2 CARS1 ALAS1 DDX60 ARMCX3 POLD4 RIGI SAMD9 FICD DNAJB9 PCK2 STIMATE UFM1 STX5 SARS1 RTP4 VSIG2 SMIM40 LRP10 SLC6A9 OAS1 GARS1 WFS1 TMEM39A
LOC128125814 TRIB1 OASL CD55 USP18 LARP6 FOXO4 MMP1 DHX58 RAP1GAP APOL1 CDPF1 RELB ADAR TNIP1 TIMP2 AARS1 ZC3H12A INHBE OAS3 EIF4EBP1 BAMBI GRB10 CST4 SLC35B1
TES SLC2A10 PPP2R5E PARP12 CST1 OPTN PHGDH ATF3 LAP3 SEC22B STX4 FAM114A1 ATF6 CALCOCO1 CST2 LYPLA1-TCEA1 MAP4K4 IFIH1 STC2 TRANK1 IRF1 PMP22 SLC1A5 SEMA5A CANT1
SLC38A2 HLA-F SHFL TMEM140 HDLBP IFIT2 STAT2 CCPG1 YIPF3 NMRK1 OSBPL2 IGFBP3 HLA-E IFI44 ACVR1 TERF2IP CEBPG XAF1 UBA7 P3H1 GCC1 PGPEP1 OSGIN1 CSGALNACT2 PLPP3
GID4 PPP1R16B LOXL1 MBD1 CASK NFE2L1 ZKSCAN3 CYP26A1 CYP4F11 SHC3 HERC5 APOL6 PPIB MAP1LC3B SP100 PECR TXNDC15 CA6 NT5E CLDN14 STXBP2 LIN37 ASNS RMC1 NR1I3
FUT6 IDUA CLDND1 NIT1 RAB21 PDXDC1 IL1RAPL1 YIPF1 IQSEC2 ADGRG1 MED8 LOC102724560 MX2 IL6 HLA-G ADAMTS8 IL11 PYCR1 MMAB ARCN1 PPP1R15A STT3A ATF4 MSRA TMEM59
EGFL6 IL15RA EDEM1 GPRC5D COPG1 TRIM5 HYI CALU HSPA13 B3GNT3 EIF4A2 MOBP SPG11 GORASP2 IRS1 SEL1L HAO2 EIF2AK3 NDEL1 COLGALT2 BRAF SHC1 UBE2Q1 EIF2AK2 ST3GAL1
RPS6KA2 SLC30A1 TCEA2 FGF20 GPATCH2L AVEN RAB17 GRIN2C SPSB1 C8B KCTD15 GARRE1 BSDC1 ALOXE3 MMP13 RASAL1 TDP2 ALG11 OTC CCL3L3 ITIH4 MOG CAB39L PSEN1 ACOT13
MANF EPAS1 ATG13 IL26 NARS1 FST CREB3L1 RIPK1 IL33R PLA2G2F FOXH1 KRT83 CCDC92 CNTN2 IDO1 CIAO3 HSPA5 FOLH1 PTPN1 NXPE4 OSBP HBA1 IGF2R GRM3 KCTD5
BRINP1 RAPGEF2 STC1 SEC24A KCNN3 GK RELA VEGFA RING1 PAMR1 CSF2 SQOR GABARAPL1 STARD5 VPS11 MUC2 TTLL7 FAM174B RFX3 FGF4 STAMBP HOXA3 SERPINB8 MSX2 LAMP3
ARMCX5-GPRASP2 PLEKHF1 RAB8B IL1B SULF1 EDC3 WBP1L TESK2 SEMA3G ART4 ELL2 PRLH PAF1 KIR2DL4 KLK1 ARF4 OXT LOC102724652 KLK14 ELMO2 USO1 BET1L COL5A2 SAGE1 GPR63
SYN3 DNAH3 TTC17 MYRIP LOC127933115 CRLF2 CEMIP FRMPD4 FNDC3B NR5A1 APOL3 MAFG SERINC3 CYSLTR2 ZPR1 AEN LMX1B TLN2 GJB4 DLX5 ZFYVE26 HAO1 APBB3 SCGB1D2 EMILIN2
ATOSB AICDA RASGRP3 KIAA0319 FETUB ICAM5 CAMTA2 EIF2B4 PAIP2B GHRH HBEGF JOSD1 CPNE2 TRHDE HMGCL THBS3 CNNM2 BTG1 H1-0 NCK2 ADAM11 ZNF235 IFNB1 KIAA0040 TRMT1L
FDX1 ANKRD11 SRD5A2 CSRNP2 MMP23B ZCCHC2 NOP53 DUSP8 IL20RA AMN SLC3A2 BICDL1 RARS1 ZBTB22 INO80B CAPN9 SH3GLB1 TMCC2 CMKLR2 TEK GCC2 MACO1 SEC14L5 IL23A TSNAXIP1
MUC13 ABHD8 IFRD1 ICAM1 HECTD4 FUT1 ADARB2 ZNRF4 SLC10A1 GTPBP1 CD74 BDNF CRELD1 GSDMD CSF3 HSP90B1 PSAT1 SP140L GSDMB TRIM8 MOCS1 PIK3CA CCL15 ARSA SLC38A1
CASP9 LGALS8 SLC12A5 H6PD MOGAT1 ITFG1 FSD1 KIF3B MAFF ABCG1 CREB5 PRDM14 PSMA5 SPINK4 FOS TRIM21 TNFRSF11A SUCO RAP1B IL22 NRBF2 BET1 SLC17A5 WNT11 MYF5
FZD10 SHOX UNC5B ANXA10 PTPRD DOC2A NGF BCL2L2 CFHR5 LEFTY1 RNF39 PTPRG DYNLT3 EMX1 MAN2A1 SLC35A1 DAD1 AGPAT4 AKAP17A CDH9 TTC21B DDX42 DNAI4 HLA-B CUTA
ZNF778 THSD4 LPAR1 TNN SLC6A13 KATNIP SLC39A14 HECTD3 TAC3 RGS16 LRRC3 SERPINA6 VPS39 ZC2HC1C GRIP2 RNF103 EPHA4 DKK4 NECAP1 UBFD1 SEPTIN4 ULBP1 EIF5A2 CCDC87 UBE2H
SEC62 RTCA SMR3A FBXL7 CETN1 SIL1 KIF21B STXBP5L H2AC6 MAGEL2 HAX1 PRH1-TAS2R14 H2BC15 BMP4 PDE1C ARID3B SEC63 DAO AIFM2 RAP2A INHBA SLC6A14 CREB3L2 TRIM49D2 KDR
STAU1 SPCS2 ARHGEF15 TMEM53 CIRSR IGSF1 AGAP2 RHCE RRAGC RABAC1 IER3 TRPA1 ADAMTS2 NPHP1 P4HB CREB3L4 OTUB2 PCDHA10 CASP7 LHFPL2 BDKRB1 ADH1A PTPRT OR1D2 NSUN3
BACH2 ETFDH CHPF WNT2 CDH8 ZNF345 PROZ FBXL12 BDKRB2 SLC5A5 STXBP6 TBCEL F9 TEX28 TMEM127 MAN2C1 RBP4 H2BC3 GLT8D2 HSF4 PPIL6 SERPING1 CRELD2 INSR LOC107985101
NDOR1 RNASE12 PARP6 WRNIP1 SPANXB1 ARSF PSG5 NFE2L2 PON1 OR10H3 PLCB1 KCNK1 DKKL1 GRIN2B LIF PAPPA2 PPP1R13B B3GALT4 RAPSN PDCD1LG2 ADAM2 P2RX4 SCN2A CPLX3 PDGFRA
ARL4D TXNL4B DOC2B HHIPL2 TSHZ2 PSME2 PRAMEF10 SLC2A2 PLCH2 MEF2B MZB1 SPATA7 ABL2 OR1E1 GPX2 OMG CPLANE2 ADAP1 SLCO3A1 NXF3 GSTZ1 MAP1B CBARP CDADC1 SLC25A28
TBXA2R PKP4 MPPED1 ZNF222 TMC7 STAP2 DDX25 IQSEC3 GJC2 SCAMP5 SEC14L2 JRKL OMP MAP6D1 H2BC6 AGR2 UNC13A GBP1 TEX14 RMDN3 KDM4C NSD3 DNAAF8 GRPR METTL25B
PPP2R5B ETV7 TECPR2 AMH KIR2DS2 OR1A1 TESK1 THPO RBM7 PGR DNAJC4 BCL2L1 JCAD IFITM1 ARID3A OLAH DYNC1LI2 YARS1 MAG IL37 PGM3 RAPGEF3 HPX PLA2G4C NHERF2
PPP2R5A TPP2 SEC31A N4BP3 SLC7A4 IFT20 HPCAL4 NPRL2 C4BPB ITGA2 ZXDB NOS1AP TRPC4 TGIF1 CACNA1C ADAMTS5 KERA PFKFB1 GMPPA GPLD1 IRGQ KIF26B CYP2C8 SLC17A2 C2CD3
RFPL3 BARX1 GNLY GRIK4 GRIN2A SNCB PRAMEF13 MARF1 SLC5A2 TJAP1 APBA2 LMAN1L PRMT8 NFKBIB TCP11L1 FNDC3A TMEM156 GOSR2 SERPINI1 RND1 ECH1 PCDHGB5 HTR2A MARCHF3 SYT1
F2RL2 SEC24D CHST1 SNAI1 AFM SYT13 SPINT1 SCGB2A1 SLC22A1 SMR3B IFIT5 PAX7 MOGAT3 RAD17 FKBP11 CHRM2 CYP39A1 ADAM9 LIN7A TSPO2 ERAP1 CRYBB1 PLAAT3 NPPA P2RX3
PHF13 PLPBP PROX1 COL9A1 C5AR2 SLC34A1 AP1G1 GRM5 C6orf89 PTK2B SSTR3 SNAI2 NXPH3 SYNE3 TRAM2 TARS1 IL25 COL5A3 RGS6 SIRT2 TAAR5 AFF2 TUFT1 PPP4R4 GJA1
ITIH1 TSC1 C8G ANGPTL3 NALF1 B3GALT2 TXLNA GOLGA3 ZNG1A JHY GNG13 CRYZL1 NEUROG3 ATRNL1 NTRK2 YTHDF1 GEMIN8 PPP1R11 TRIP4 SLC5A4 ATP6V1B1 HHLA1 ACADSB AMBN HNRNPC
HGD DRP2 SRP19 SAMD4B TXNL1 YPEL5 TBX6 TBPL1 TF NGRN IGFALS ARFGAP3 DNAJC3 GOLGB1 GPC1 RUNX1 SLC33A1 GRB7 DNASE1L2 CHRM5 SHMT2 ABCA1 GAD2 RAB3GAP1 BBS9
HGSNAT ENTHD1 KIR3DL1 ACTR8 CYB5R2 DDO EXOC6B CACNA1F OR11A1 ADRB1 ADGRG3 RORC HBB CCS KCND1 SBDS NPFFR1 THSD1 TRPV5 VPS8 DNAJC28 OR10J1 PRKACG HTR6 SERP1
GJB1 CEP104 CST5 SYNDIG1 DOT1L BLVRB PDIA6 PRSS16 SHC2 TENM3 WBP2 PODNL1 RUNX1T1 HTR4 PPOX LALBA MORN1 NADSYN1 CACNG2 WDR19 KLHDC2 KDM6B KCNA2 PNPLA2 FZD8
TRIM10 CCDC90B DNPEP MYH14 NAMPT CRYGB PLXNB3 PLAAT4 HTR1B BMP15 VAMP4 ZNF415 SLC38A4 RLBP1 ANKRD1 MLPH RGL4 PJA1 TMEM212 SCN5A DNAAF1 CTXND1 VEGFD CFB MC5R
BCORL1 COPA ZNF385D COL14A1 RUSC2 MAT1A SP140 SDK2 ZBTB17 CUL7 MYH9 H2BC21 PIGR CTIF ZNF548 SACK1E LOXL2 TRIM62 SLC2A4 OLFM4 NFKBIA DPEP1 APBB2 ZNF75D ANKRD44
CDK2AP2 TAPBP ZRSR2 SLC28A3 PLGLB2 DNAH2 ITSN2 ACR NPBWR2 TCIRG1 MORC1 DLGAP4 TRIM49B CADM1 GHSR ARMCX2 PACS1 PIEZO2 DDX27 ALX3 ABCC1 KHNYN TP53BP2 SLC15A3 CPSF4
IRF2BP1 KISS1 SNX13 MTMR10 GPR137 KLHL2 KIF5A COPB1 F13B CABP1 TCP10L PHF1 ANKRA2 SDF2 SUPT3H HRK G6PC2 MTCH1 RNF170 CA7 UNC50 CALML3 DPYSL4 TMEM214 MASP2
ASCL3 KCNJ10 ALDH6A1 PTPN21 KCNK10 AFF3 GALK2 BEST1 LRIT1 ZFP69B TDRKH GPR75 ADO COG5 FFAR1 RUSF1 PAOX TIMM22 THY1 LUZP2 TRPV4 ZNF202 PID1 IL19 SLC26A1

Decreased expression (1000):
PCNA DCK UQCR10 CDC20 PLK1 UBE2C CD320 POLE2 S100A4 CCNB2 PSRC1 STMN1 PAFAH1B3 MRPL12 HSPB1 CCNA2 KIF20A C1QBP CDK4 MSMO1 KIF14 SUV39H1 CDK1 BZW2 HDAC2
PSMG1 AURKB GINS2 MCM3 TOP2A ALDOC HMGCS1 NT5DC2 CDCA3 BIRC5 CDC45 SH3D19 IARS2 RPA3 ASF1B MAD2L1 NUP85 TSPAN4 TRIP13 ELOVL6 GTF2A2 FABP5 AKT1 DLGAP5 SNRPA
TACC3 CENPA MRPS2 TSPAN6 NCAPH KIF11 RACGAP1 LAGE3 KIF18B ZDHHC6 TLCD3A MYBL2 FEN1 FDFT1 PCCB SNRNP25 TTK B4GAT1 MCM5 TSEN2 PBK RFC2 CCNF AURKA HEATR3
ITGAE CRYZ TPX2 MCM6 MEMO1 MAPKAPK3 PRPF4 TCERG1 LMNB1 VRK1 HOXA5 CPNE3 SESN1 POLR1A CRTAP GTPBP8 KIF4A CD58 TUBB6 AMDHD2 OIP5 ADI1 SPC25 NLRP2B NCAPG2
SLC37A4 FOXM1 INSIG1 PCBD1 POLR3K ETFB NSDHL MCM7 DBF4 DERA DTYMK HMGB2 HMMR LSM4 CDKN3 LSM3 MYC SLC2A6 SRSF2 AKR7A2 ZWINT EZH2 ORC6 NUSAP1 TUBB4B
SLC25A10 LBR DEPDC1 ASPM NUP93 MCM10 SNRPF POLR2L CENPM SLC25A46 MRPL16 PYGL NDUFS3 NME4 PDSS1 GINS1 GYS1 FUS TRMT5 ERCC6L NEIL3 RRM1 FASTKD3 CBX3 PUF60
HJURP TMEM106C HSD17B10 TAC4 PARP1 UNG NELFB GTSE1 RPIA PFN1 CAPZB NCAPD2 HADH MCM4 MYCBP SLC35F2 TIMM9 POLA2 NEK2 SDHAF3 FIRRM NUP205 CENPN COQ3 RUVBL1
TRAP1 ANXA2 SDHB RMI1 CHRNA5 TROAP NDUFB6 DHFR NETO2 TRAPPC3 SPDL1 ISOC1 LDHD DSN1 CDC6 CDC25B PA2G4 KRT14 GALNT11 CHEK2 RFC3 SHCBP1 KIF23 TMPO GEMIN2
CA9 DHCR7 CDT1 SMC4 EIF4E SRSF3 PRMT1 PMPCA TCTN1 TUBA1B SNRPA1 CENPS-CORT DNAJC9 CEP55 PUS1 CDCA4 ITGB3BP POP5 LSM2 ATP5ME FBXO5 FLNA CENPX SCARB1 CENPU
GEMIN4 KIF15 SOAT2 DAZAP1 ADISSP SNRPD2 MIS18A MKI67 MRTO4 DDX39A POLR2H HMGCR JPT1 PRC1 DUT NAT10 OXCT1 HACD3 HMGB3 RBL1 SPAG5 FKBP5 TSFM RBM14-RBM4 HNRNPA2B1
DNTTIP2 MRPS7 PGAM4 MRPL3 PGRMC1 GRPEL1 IDI1 NPM3 PRKDC TOMM6 SELENOW PCLAF SNRPB PLS1 FKBP3 CLUH PIMREG NCAPG NDUFA7 TEX10 TRIM28 DBR1 PPA2 COX16 NIPSNAP1
MRPL23 CDCA8 NHP2 SLC5A6 JPT2 PPP2R1A NUP210 CS XPO1 BRCA1 PSMD3 PAXIP1 ELAVL1 HSPE1 OXSM FANCI BAG3 SIGMAR1 PAICS CTNNAL1 DTL CSE1L ANP32B ZBTB24 RUVBL2
CHAF1B RAD51AP1 HNRNPF UBR7 ACLY NDUFA8 THOC7 FGFBP1 CHAF1A CCT7 IL18 NUP62 DNMT1 CKS2 NPR2 YARS2 CHEK1 G3BP1 GPX3 RPS6KA1 UBE3C MELK SNRPG ATAD2 RAN
DNM1L POLE3 GADD45GIP1 LSM5 NIPSNAP2 TOMM22 UCHL5 FCER1A MED21 RFC5 QPRT ELP5 FXN GGCT HAT1 DCTPP1 RALGDS LRIG1 CDC7 KIFC1 UXT SMARCA4 ENTR1 ARF5 BID
NDUFA3 ANAPC15 BRIX1 GPD1L TSEN34 TMX1 PARP2 YKT6 OAT COQ2 CISD1 IFRD2 TIPIN GTF3C4 SUCLG2 TIMM13 HNRNPR GLOD4 CPVL BLVRA NIT2 MGST2 SNX5 SYPL1 SQLE
GRSF1 ABCE1 ZNF274 KIF18A GCSH SMARCD2 PARPBP YEATS4 ACACA CKAP2 CKLF-CMTM1 PRPF31 NOP56 ANP32E COMMD8 TARBP1 POLG2 RPP30 SETMAR POLA1 MAP3K6 MLF1 CYP51A1 NOL8 SMARCE1
SUMO4 SF3B3 MCRS1 MRPL19 HMG20B CDC25C SNRPE HMGB1 CAPRIN1 NUP160 MRPL17 RNPS1 SRSF7 IMPDH1 SAC3D1 DEAF1 ABCC4 TMEM187 UBE2N RBMX LAPTM4B SLIRP EMC8 ATP5F1D BCS1L
PEX3 OLA1 CCNB1 DONSON TFAM S100A8 POLR2F PRKCB NSMF NAE1 MBNL1 DLST TFB2M ESRP2 TUBA1A EVL NDC1 TMEM38B U2SURP MED24 NME1 DEXI CHERP PTPN13 STK26
TTI1 CAB39 FAM216A LSM7 ANP32A PARVB SIVA1 NUP54 HSPA4L GET1 KANSL2 TUBA1C MRPS35 CBR3 TRA2B HAUS4 UBE2S SLC39A1 DARS2 ARPC1A RIOX1 CSK CLASRP ZWILCH HPRT1
RYK GEMIN6 PSMB3 METTL8 USP39 POLD1 MRPS34 KIF20B RNASE7 TMEM14A UBE2D1 TSPAN3 PPP1R14B CLN6 BSPRY MRPS30 XPO6 PFAS CCT6A DHRS11 MDH1 SKP1 ADGRE5 ATP5IF1 RLIG1
ATP5PO GALP SLC29A2 TIMELESS POLR2K HSPA14 BOLA1 HOXC6 NUP43 MGAT4A CD151 HYAL2 CLEC7A TCOF1 CDC123 SSNA1 ECT2 TUBA3C MVD CAAP1 WDR77 BARD1 PPP1R8 NPY RCC1
ARHGDIB NEDD8 NOP16 MED28 SUB1 FJX1 TDP1 SREBF1 MAPKAP1 ACSL3 NCAPD3 MSH2 PLCB3 ATP5MC1 ALG6 SLBP CYREN PMF1-BGLAP PFKM IMPA2 TMEM109 PLK4 KDM3A FBXO3 BICD2
ACOD1 MGP PON2 MRPL58 CCT5 PCMT1 DDB2 BMPR1A CAND2 ENDOG SYBU MCM9 UTP20 CYTL1 PDCD5 HNRNPUL1 EXO1 LRRC40 SPTLC1 S100A2 DAG1 GALNT14 GTF2H5 PRPF19 YAF2
CENPE NUDT1 KDM1A MTHFD1 TM7SF3 HDAC3 UBP1 HMGN2 HSD17B12 APPL1 EMD FBXL5 CAPZA2 NDUFB2 RBM3 WEE1 RNF167 PPP1CB IL13RA2 NOL11 CCL19 MTCH2 URB2 G6PC3 TSPO
MTPAP ARL6IP1 MCMBP DNAAF2 RFC4 ERH STOML2 COMMD3-BMI1 EXOSC8 SNRNP40 PTBP3 KIF22 HLA-DRB4 HAUS7 NASP VBP1 ALG8 CBX5 FN3KRP HNRNPK DHX9 NUP107 SPPL2A PYDC1 H2AX
TKT ACYP1 CMC2 FAM174C TIMM23 MTERF3 ELAC2 ATP5MF TRIP6 AGPAT5 CARHSP1 TMEM11 HSDL2 BCLAF1 RNASEH2A LANCL2 STUB1 ZMYM1 RCC1L NPC2 RABL6 BRD3 UBE2M HDHD5 RMDN1
MDC1 FASN ECHS1 SLC2A4RG RFWD3 BRCC3 NIP7 ZNHIT3 FRG1 CAPN7 NDC80 TK1 TRMT61B PAGR1 MCAT MPHOSPH9 REEP4 ZNF207 DNA2 TGFBR2 TOMM34 PAQR4 P3H4 TIGAR DUS1L
MEGF9 LAMB1 DEK SELL SNX10 ITPA COX17 COASY SEMA4D AFG3L2 GTF2IRD1 GPSM2 NCBP2 YTHDF2 TSPAN14 GRAMD1B RAD23B RFX7 AK4 MRPL42 MRPS15 RBBP4 S100A3 PRELID3B ABITRAM
RPL26L1 HNRNPM USP1 ATP1B1 STK25 IRX5 GTF2H4 DCPS TMEM267 FAM20B MRPL39 FBXW2 HMGN1 RSRC1 HDAC1 SMAGP TUFM SUPT16H MS4A6A GNPDA1 PTGES3 RXRA SINHCAF TEFM PCDHB16
ESD CARMIL1 UQCRFS1 FADS2 PRKCD BASP1 DNPH1 UBAC1 MARCHF7 HACD1 CETN2 ERI2 IPO7 QDPR POLK COX7B PRUNE1 NXT1 COLGALT1 NUTF2 ACSF2 SLC25A40 NELFCD YWHAH NUCKS1
SOX15 RAB5C H2AC25 TMSB10 CENPI TAF15 CHPT1 SLC25A12 ENOPH1 FSTL3 MRPS16 PALB2 SHMT1 ADSL SREBF2 HSF2 PTCD3 CUTC GYG1 ANAPC1 TIA1 COA1 TOP2B PTBP1 ARL6IP5
TMEM168 APOBEC3C CLOCK HSD17B7 GCFC2 TTF1 ECHDC1 PHB2 TUBB DHX15 TUBG1 BORA DHX29 HACD2 GRHL2 SAP30 CACYBP CCNG1 DNAJB1 IPO4 FASTKD1 NACC2 RHOB IMPDH2 MMS19
ISCA1 PPP1CA BUD23 SUMF2 NCKIPSD POLD2 FKBP10 SCD HSPA8 SNRPB2 PUS7 PGC SLC27A5 ATP5MC3 ENG LRBA PTMA DDX46 UQCRC1 UBA2 DDX28 BCL7B MEPCE CENPF USP19
NUP133 NOC2L ETV1 NUP37 HNRNPDL ARHGAP11A NDFIP1 PDHB PMS1 MYO5C FERMT1 PRPF38B LAMTOR2 IPO9 SDHC SUZ12 FKBP1A HSPBP1 PHKB GLB1L2 HOXA4 ADNP HSPD1 TOMM40 CASC3
TFDP1 FRAT2 MRPS27 EXOSC9 RSU1 POMK PHF2 ZNF443 ISOC2 ANKRD17 GPS1 TMEM164 SS18L2 GMNN SZRD1 CDC23 SLC25A11 PRMT3 CCT3 WWTR1 IDH3B RHOT2 XRCC6 MRPS33 MSL1
FCER2 BTBD1 IMMT ARGLU1 PRKAG1 SLC6A15 GDE1 LILRA6 TUSC3 HSPB7 LACTB2 C2CD5 RBM23 OXA1L VAT1 TZMP1 CDC42EP4 RRN3 SCAP SRSF9 NSMCE4A RRM2 CLPB UNC119B HILPDA
PSMG2 INTS8 AP5M1 PXMP4 FBXO17 WDR83OS TSPYL1 GLRX5 CCNE2 DMAC2L ARPP19 DCXR FOXRED2 ADRB2 AUNIP MPZL1 ARFGAP2 ARHGAP15 RIC8A EIF4G1 ACTR3B POLR1G NDUFC1 PTDSS1 RNPEP
MRM3 CALD1 NCKAP1 NHERF1 RXYLT1 PPP2R3C CYCS KRT10 PKN1 PTTG1 ZNF226 TOR1AIP1 SURF2 MLH1 TP53RK DCLRE1B DHCR24 PEBP1 IGSF6 TATDN2 PIK3R4 BOP1 ACSL1 TFB1M CSTF1
COG2 ICMT POLE RBP1 CDK2AP1 GOLGA8A VDAC3 SNU13 KBTBD4 EPCAM EXOC5 F2R SCAF8 ATP1A4 CSTF3 PDK4 PISD ZFYVE21 MAB21L2 GUF1 NNT FAAP100 PPT1 KNTC1 ATP6V0E2
MORC3 SORD RAD51C BAG2 MRPL33 CRYAB DPY19L4 PPIH HELLS EGLN1 TRIM32 WDR12 SGCB APTX INPP5E PPM1G ANXA7 OSGEPL1 SRRM1 HOXA7 RPL39L SUMO2 TUBA3E DSCC1 DENR
